Gene set: LJP007 MCF7 24H-SB-525334-10
Species: Homo sapiens
Database: Enrichr library LINCS L1000 Chem Pert
Set type: genes differentially expressed after treatment with a drug or compound
Resource: https://clue.io/

Up-regulated or higher (55):
ABCC4, ACTA2, ACTG2, AKAP12, AMIGO2, APOBEC3B, APOD, ATP2A3, C14orf132, CCL2, CCN1, CD24, CDH6, CEACAM6, CHRDL1, CLC, CLEC11A, CX3CL1, DBN1, EDNRA, EMP2, EPCAM, EPS8, ERBB2, GDF15,
GNG11, HEPH, INSR, IRS2, KAZN, KRT19, MAGEA3, MAN1C1, MUC1, MYH11, MYLK, PAX2, PCP4, PIH1D1, PRAME, RARRES1, RRAD, SDC4, SFRP1, SLC24A3, SLIT2, SPON1, SULT1A1, SULT1A2, TFPI,
TNC, TPBG, TXNIP, TYMS, UGT2B28

Down-regulated or lower (25):
ALDH2, C6orf62, CNN3, DICER1, DPH2, ETS2, F3, FABP5, GAL, GJA1, IFITM3, IL1RN, KRT6A, MKNK2, MYC, NKX3-1, PACSIN3, PLA2G2A, PRKCD, SERPINB3, SERPINB9, SLC2A1, SLC35A3, SPRR1B, TUBB2B
